# TUBA3C

Organism: Homo sapiens
Source: Harmonizome dataset LINCS L1000 CMAP CRISPR Knockout Consensus Signatures
Set type: gene perturbation
Association: gene-gene associations by differential expression of gene A following perturbation of gene B
Measurement: gene expression by L1000 assay

tubulin, alpha 3c. Microtubules of the eukaryotic cytoskeleton perform essential and diverse functions and are composed of a heterodimer of alpha and beta tubulin. The genes encoding these microtubule constituents are part of the tubulin superfamily, which is composed of six distinct families. Genes from the alpha, beta and gamma tubulin families are found in all eukaryotes. The alpha and beta tubulins represent the major components of microtubules, while gamma tubulin plays a critical role in the nucleation of microtubule assembly. There are multiple alpha and beta tubulin genes and they are highly conserved among and between species. This gene is an alpha tubulin gene that encodes a protein 99% identical to the mouse testis-specific Tuba3 and Tuba7 gene products. This gene is located in the 13q11 region, which is associated with the genetic diseases Clouston hidrotic ectodermal dysplasia and Kabuki syndrome. [provided by RefSeq, Jul 2008] (NCBI Entrez Gene Database, 7278)

Increased expression (250):
XIC CDCA4 GNAS ENC1 ZMAT3 TLCD3A THBS1 NRGN EVI2A CHP1 PTPN13 PHTF2 PEG3 IARS2 CASP10 RAMP1 DYNLL1 CLEC2B MEF2C ITGA4 SLC38A2 IL1RAP TMT1A SH2B3 ZFP36L1
CIRBP POLR2D SLC1A1 CCNG1 ENPP1 PLK2 COL9A3 AP1S1 SMC1A NKX2-2 CDC42EP3 TNNI2 ASS1 GSTM3 PRR7 SCG5 SHCBP1 SPON2 STK10 MYCN COPS7A MCUR1 NDN IFITM3 FABP7
SLC38A4 GALNT6 SERPINA3 PTTG1IP ZNF652 RTN2 RPA3 BCAT1 ITGB3 ZNF91 CPVL CALD1 BID ANPEP KCTD12 F2R LYPD1 ALB ZNF106 TNNC2 MYH10 NPM1 PLLP CRIP2 PLEKHM1
LYZ PLAAT1 OSBPL8 TGFBR2 LDB2 ARHGAP32 FGFR3 NUSAP1 PENK TIMM8B F2RL1 OCRL UBE2B NXN RIPOR2 ISG15 ADGRG6 CHMP6 CASP8 NPM3 PDGFC DMBT1 YIPF5 GUK1 CD1B
ZDHHC7 KLF2 SPRY1 FLRT2 DLG1 PDP1 ANKRD1 ABHD2 IFI44 BPIFA1 LAPTM4A WFDC2 KDM6A MYL11 ELK3 MYL1 TNNI1 PYCARD TMEM243 IL6ST TYRP1 LY96 MSLN PITPNC1 PAPSS1
WASHC4 EMP2 POSTN PCSK1N ATAD2 PPFIBP1 LY6H CMTM6 EHD4 ACTN2 ACVR1 RPS27L MYL2 WASF1 KLHL41 TACC3 PUDP RAB4A SNAP23 ARPP19 UQCR11 MEX3D GPC3 STEAP1 TGIF2
LMO2 ATP6V1G1 NDUFB5 NSL1 TRAPPC2L MYL12B LYPLA1 TRPM4 STARD13 SEPTIN9 UBE2E3 ATP2B1 PTK7 NTM CD1E SNRK PCGF3 EFNB3 NELFCD UBIAD1 TRIM13 FRZB BARD1 GCHFR SCAF11
AHR TLR4 COL8A1 ICAM2 PELI1 IFIT1 WDR26 GPC1 PCMTD2 ASPN VNN1 CD52 SYNJ2 ANXA6 APOA1 PRKD3 ABHD6 LIPT1 OGFOD1 USP13 ANAPC13 DDX21 CYP1A1 LRRC17 ASGR2
ITGA6 AURKA FLRT3 CCNH MGMT CARHSP1 AP1S2 ANXA10 DOK5 SLC35E2B VTCN1 HMGN2 PPP1R1A AK5 MYH2 GMDS STAP2 APOA2 RMND1 RAD51AP1 CNPY3 CBFB DAPK1 SPC25 NVL
OXA1L CPB2 PIPOX TNNC1 FKBP14 SNRPG UTRN SVIL LPAR6 COG7 SLC31A1 CHAC1 SPRY4 TPM3 FST AASS MBNL1 CCK DCAF16 INPP5A DKK2 MYL12A NDFIP1 MMP11 GSTO1

Decreased expression (249):
RPS4Y1, CEACAM5, IKZF1, PUF60, CXCL13, CLU, CXCL10, S100A8, TMEM176B, ALOX5AP, EIF1AY, SFN, CSTA, MAP7, BASP1, NTS, NTRK2, S100A9, RARRES1, PRAME, AQP1, C1QB, C1QA, CEACAM6, GJA1,
SRGN, CDH17, PCDH9, KRT14, AGTR1, KDM5D, KRT6B, KRT6A, CYBB, TMEM176A, NDRG1, GZMB, CD38, CXCL5, JCHAIN, PLCB4, CFD, KIF2C, CSGALNACT1, C1S, HPGD, BLVRB, AKR1C3, CXCL9, GRIA2,
NNMT, MMP12, ACKR3, LXN, HBB, BPGM, TFF3, AMIGO2, SPRR1B, MAF, SOX9, SERPINB5, NEBL, SERPINB9, SELENBP1, IL2RB, CEACAM7, SERPINE2, CXCL11, CST7, EIF5A, MS4A4A, DDX3Y, SLC4A1, CD163,
JMJD6, CLTB, ABCA8, VCAM1, IRF8, GPATCH8, PLAGL1, MT1X, HEPH, APOD, VEGFA, LTF, PMP22, CSRP2, GCLC, CHGB, CA12, TCIM, INSL4, UCHL1, PLOD2, S100P, H2BC5, IFI27, CCL4,
SELE, PRTN3, IL2RG, XK, MAGEA3, TPM2, PPIC, C8orf33, KCNN4, TUBA4A, C1R, HTATIP2, SLC39A14, CCL19, RELB, MTUS1, RUNX3, RUBCNL, IDO1, HOXB7, ABCG1, SLC26A3, BTG1, CST1, SYBU,
KRT16, FYB1, CALML3, TFEC, PTPRN2, DPYSL3, SELENOP, PTGDS, ALAS2, IL15, RND3, RB1, NR1H3, GPM6A, RNASE2, ZEB2, CYFIP2, GPX2, TNFRSF9, CYC1, CELSR1, LYPD3, AKR1B10, FXYD3, C3,
KAT2B, ACKR1, FCER1G, AOC1, MNDA, AREG, RHCG, PLPP3, CA2, S100A12, KLRK1, NOVA1, ANK2, BLNK, AHSP, EPHX2, TSPO, H1-2, LCP1, PER2, SERPINI1, RCAN1, FAM107A, CFH, RNASE6,
SERPING1, LIMCH1, GEM, SLC27A2, SPRR1A, SYNM, KRT5, RAPSN, TP53I3, SPP1, AIM2, PFKFB3, HSPA2, CPM, MMP9, PON3, FKBP9, GABARAPL1, HBD, CRABP1, MICAL2, NID2, WARS1, KLF5, MT1H,
PI3, GPD1L, IGFBP6, TP63, CPQ, SCRIB, PPP1R13B, STT3A, ANXA1, KRT81, LAPTM5, PLTP, ARL4A, LMCD1, PCOLCE2, CFB, TCF4, PTHLH, HSPB8, MAP3K5, CD53, PRF1, STC1, ISG20, SEMA3C,
DSP, GFPT2, SGCE, NRCAM, ECM2, CTSB, COL5A2, FECH, CHD7, RNASE1, LCK, TLE4, TPD52, ADIRF, TCTA, MUC13, INSR, CEACAM1, SPRR3, ASPH, DSG3, XCL1, DMTN, AKT3

Link: https://ncbi.nlm.nih.gov/gene/7278
